Gene list: Testosterone
Species: Homo sapiens
Database: Enrichr library LINCS L1000 Chem Pert Consensus Sigs
Set type: genes differentially expressed after treatment with a drug or compound
Resource: https://maayanlab.cloud/sigcom-lincs/#/Download

Up-regulated or higher (249):
MYO5C, ANPEP, RFC2, CHAC1, MMP9, BPHL, ESM1, CDC20, NBL1, DNTT, KIF20A, PAK1IP1, GLS, SLC26A2, S100A8, PROM1, ATP5MG, ZNF551, PFKL, SLC1A1, NIP7, TXNIP, AUTS2, MINK1, CXCL1,
KRT5, JAG1, CCDC81, KAT6B, CALD1, HSPA2, BCAP29, SLC25A13, GRIA2, RIOX2, PPL, AMMECR1, RPL14, SHCBP1, MZB1, AK4, RRBP1, SEMA4C, NAA15, FNDC3B, DLC1, GREB1, FGFBP1, CXCL8, ADH5,
CXCL3, PCDH9, CCN2, CRK, MAP7, SQOR, BIK, FZD6, CNNM3, SLC5A6, COL11A1, FPGS, PRG2, IGHMBP2, RARRES1, KRT13, SKP2, PITX2, AREG, TIMM9, LY75, SEC14L2, MECOM, EHF, MRPL42,
PAWR, KRT19, EREG, MXRA5, RNF167, RMND1, PIP5K1B, GPSM2, EBP, ATP11B, CTSV, TOX, COMP, RAB4A, ID1, IGFBP2, RIPK4, CDCA8, GPM6B, KLHL9, SELENOP, CD34, TFPI2, ACTN4, IGLL1,
VDAC1, PEX11A, IGF1R, ACTN1, METRN, MSRA, KANK1, LCN2, CLIC5, EAPP, ODC1, RORA, THBS1, MPO, ANXA3, GRWD1, MYO1D, TMX4, KLF5, PDLIM1, DSTN, TFRC, FKBP11, SDC1, ACSL3,
KRAS, FABP1, OLFM4, PAICS, RAD23B, CALB1, GCHFR, PIK3R1, PCP4, HMGB1, SFRP4, TFAP2C, KHDRBS3, SLPI, MRPS18B, JCHAIN, KRT15, TRIM28, SYNCRIP, FBXO11, TMEM106B, ECPAS, GTSE1, MYB, ZFP36L2,
CXADR, HMGCS2, FAM3C, VPREB1, ABCC5, ZMYND8, TGFBR2, LAPTM4B, GUCY1A1, ANP32B, ELANE, CXCL12, LTF, CFB, HSP90AA1, FABP7, GALNT2, CALML5, CSGALNACT1, IFRD2, STXBP2, DLGAP5, PRTN3, NRN1, ISG20L2,
MRPS16, S100A2, PFDN4, NXN, HP, EPHB2, CEP350, NEK2, KLHL21, TXNDC9, TNS3, HDGFL3, CCN1, GALNT3, PTX3, HES1, CAMP, PER2, EFNB2, CEBPD, KIF2C, CD163, CTDSPL, LEPR, CAMKK2,
SERPINA1, SERPINA3, DPEP1, MEF2C, AQP3, TSPAN13, UBE2E3, LRIG1, ALDH1A3, ATP6V1G1, CHI3L1, SERPINE2, PTCH1, HLA-DQA1, CXCL2, MBP, IKZF1, VAMP8, KLHL23, POU2AF1, EPCAM, APOD, ZNF22, ZBTB16, MEF2A,
PKM, KIF14, GNAS, F2R, SERPINB5, PPP3CA, DSG3, PADI2, CST7, PLPP1, TCL1A, DSC3, FASN, SUMO3, SLC27A2, PURA, KHSRP, CLCA2, TJP1, DSP, MAPKAPK5, PODXL, RAB14, ITGA6

Down-regulated or lower (245):
ABCA8, ABCC3, ABCG2, ABHD6, ACADVL, ADIPOQ, AHNAK, AKR1B10, AKR1C1, AKR1C2, AKR1C3, ANXA2, ANXA5, AOC3, APOBEC3G, ARHGAP17, ASPH, ATF3, ATG3, ATP6V1D, BAG3, BCL2A1, BEX1, BEX3, BIRC2,
BLVRB, BST2, C4BPA, CA2, CADM1, CALHM2, CAPG, CASP7, CASP9, CCL20, CD1D, CD36, CD44, CD55, CD93, CDC45, CES1, CFD, CGA, CHEK2, CHP1, CIB2, CLDN10, CLU, COL5A1,
COL5A2, CPB1, CPQ, CRABP2, CST1, CTSE, CTSH, CX3CR1, CXCL14, DAPK1, DDX10, DENND5A, DIPK1A, DKK2, DLK1, DMXL2, DNMT3A, DRAM1, DST, EDNRA, EFEMP2, EGR2, EIF5A, EMID1, EMP3,
F8, FADS1, FBP1, FGR, FOXF1, FOXO4, FXYD2, FXYD6, FZD2, G0S2, GABBR1, GAL, GALNT6, GATA2, GCNT3, GDF15, GLA, GNS, GPC3, GPER1, GPX2, GSDMB, GSTM3, GSTT1, HCK,
HERC5, HEY1, HMG20B, HNMT, HSPA1A, HSPB8, IFI30, IFI35, IFI44, IFI44L, IFI6, IFIT1, IFIT3, IGFBP3, IGFBP5, IL1RN, IL27RA, IMPA2, IRF8, IRF9, ISG15, ISG20, ITIH5, KCTD14, KDM5D,
KLF4, KRT23, LAMA2, LAMP5, LAP3, LGALS2, LGALS3BP, LIMA1, LPAR2, LRRC17, LYZ, MAOB, MAP3K8, MARCKSL1, MCUR1, MDFIC, MDM2, MMP7, MTMR11, MTUS1, MVP, MX1, MX2, MXI1, NBR1,
NCAM1, NCF2, NID1, NR3C1, NREP, NTS, NUSAP1, NXT2, OAS1, OAS2, OAS3, OLFM1, P2RX4, P2RY14, PAPSS2, PCLO, PDGFD, PHC1, PHKA2, PIK3C2B, PLAAT3, PLAC8, PLD3, PLEK, PLIN1,
PLK2, PRAME, PRKAR2B, PRKCA, PRKCB, PTGER3, PTPRN2, QPCT, RAI2, RAP1GAP, RARRES2, RGS10, RGS5, RHOBTB1, RHOC, RIPOR2, RNASET2, RPS4Y1, RSAD2, RTN2, SCGB2A1, SCML1, SEMA6A, SERPINB9, SERTAD3,
SEZ6L2, SH3BP4, SHTN1, SIDT2, SIRT3, SLC16A4, SLC25A46, SLC67A1, SLC6A8, SMAD3, SMARCD3, SOCS1, SOX9, SPINK1, SPINK5, SRC, ST7, STAT6, STX3, SULT1C2, TBC1D9, TBX3, TCEAL2, TCIM, TESC,
TFPI, TGFB3, TIMP1, TLR4, TNF, TNFAIP6, TNNT1, TRAK2, TRIM22, TSPAN7, TTC39A, TUBA1A, TUBB2A, UCHL1, UCP2, VAT1, VNN1, WDR45, WNT5A, ZNF532
